Organism: Homo sapiens
Source: CM4AI KOLF21J CRISPRi Gene Perturbation Atlas, Harmonizome

Up-regulated genes (245):
ACER1, ACTB, ACTRT1, ACVR2A, ADAD2, AEBP1, AGO4, ALG10B, AMD1, AMER2, ANGPTL2, APOC2, AQP7, ARL6, ARMS2, ASB12, ASB9, ASPA, BIRC7, BMP5, C13orf46, C1QTNF9, C20orf144, C3orf80, C7,
CA7, CAPZA2, CARD18, CARD6, CBY1, CCDC42, CCN5, CD1C, CDCA4, CDHR5, CDSN, CEACAM21, CFAP97D1, CHCHD2, CHRNA6, CHRND, CIMIP2B, CLCN3, CMKLR1, CMTM6, CREB3L3, CRELD2, CRX, CTXN2, CYP1A2,
CYP26C1, DDB2, DHDDS, DND1, DPPA3, DQX1, EGLN3, ELOVL4, EPGN, ERVV-1, FABP12, FAM133B, FAM151A, FAM153A, FAM167B, FCHO1, FIBCD1, FKBP1C, GALP, GAPDHS, GARS1, GAS2L2, GBX2, GEMIN2, GLT6D1,
GMNC, GNAI1, GNAI2, GPR33, GRAP, GRIA4, GRIN1, GRP, GYPB, H2AZ1, H6PD, HAO2, HBA1, HECTD1, HLA-DMA, HMGXB3, HTR3C, IDI2, IKZF5, IL17F, INHBC, IRX4, JAML, KCNA7, KCNH3,
KLF1, KLHL6, KRT15, KRTAP5-2, LMBRD1, LMOD2, LOC122526780, LOC124903233, LPA, LPO, LRIT3, LRRC39, LRRIQ3, LY6G6C, MAGEA2, MAGED4, MAP6, MFAP5, MGST1, MINAR2, MINDY4B, MOSPD2, MRPL27, MRPS31, MUC20,
MYF6, MYL10, NIPBL, NMT2, NOTUM, NOX1, NR4A3, NRAP, NRGN, NUP93, NXPH4, NXT1, OCSTAMP, OLAH, OLFML1, OPALIN, OPN4, OPRL1, OR2AT4, OR2J3, OR51B2, OSGIN1, OSTN, P2RX3, P2RX6,
PAGE4, PCBP3, PCDHB1, PCDHGA7, PDE4DIP, PEX39, PFDN4, PGA5, PHAF1, PHF10, PLA2G6, PLCXD3, PLVAP, PNOC, PODN, POLR3A, POLR3GL, POPDC2, PPBP, PRB4, PRPF39, PSCA, PTH1R, PTPN7, PTTG2,
PZP, RAB44, RANBP3L, RBM24, RFC2, RGS8, RNASE9, RNF212, RPL18A, RRS1, RSAD2, RXFP2, S100A5, SAC3D1, SDR16C5, SEC14L3, SEC14L6, SENP8, SLC24A5, SLC25A2, SLC26A1, SLC28A2, SLC5A7, SMARCC2, SNRPD1,
SNX13, SPATA25, SRF, SRGN, SRL, SSBP2, STC1, SYT15, TAP2, TAS2R10, TBC1D22B, TBC1D25, TBCA, TBX1, TECTB, TEX38, TF, TICAM2, TIMD4, TIMM29, TKT, TLDC2, TLE6, TMEM270, TMEM271,
TMPRSS11A, TNIP3, TP53I13, TPRX1, TRADD, TSPAN19, U2AF1, UBC, UBE2D3, UFM1, UMOD, UNC45B, UTS2, VWA3A, WDR64, WFDC6, ZNF19, ZNF534, ZNF548, ZNF587

Silenced gene: HES4
